Organism: Mus musculus (genes given as human orthologs)
Source: ChEA3 benchmark signatures
Content: genes that go up after a single transcription factor is knocked out, knocked down or overexpressed (GEO study)

Genes (253):
UQCC2, SNRPD1, PERP, UBC, NCAPD3, PRR13, TIMM17B, ADGRG1, CRLS1, DMAC1, JUND, RBM45, BLMH, DAP3, ETFB, CD48, FCER1A, PLAAT3, IGFBP4, SNRPF, TBCA, RGS18, EIF3K, TSPAN4, NDUFS7,
MECOM, ROMO1, MARCKSL1, ATXN3, RETREG1, MPL, MED11, FYRD1, RPL21, FOS, DYNLT2B, COPE, PYURF, CIRBP, RPL35, IFITM1, COMMD3, GMFG, JCHAIN, NENF, OXNAD1, GPR171, KLHL23, DLG3, PHF13,
HSD17B1, CCL4, PYM1, HYI, ACAT2, LRATD2, PACSIN2, RPL36, PRDX2, MRPL50, H3C2, ADIPOR1, KBTBD2, PTPA, TAL1, MSL3, RPS26, GJA1, RNF141, ARL6IP4, PTP4A3, ETFRF1, DYNLT3, RPS8, SPIB,
SELP, KRT18, RPL14, TUBA1A, NLRP10, KCTD6, USE1, MFSD6, SNRPG, TMSB10, NDUFB11, S100A1, SLC39A1, XIST, ACOT2, MYADM, DUSP6, BTBD19, S100A11, NDUFV3, NNT, TPM3, NOP53, POLR3GL, NAA38,
PBDC1, RPL22, SF3B5, LSM12, RABGGTB, TMEM185B, SARAF, HSD17B10, TSC22D1, TCEAL9, BAG1, CLTA, FABP5, SMIM3, MED19, NUDT3, PRICKLE3, MANSC1, NFE2, BLOC1S2, CREBRF, CAT, NEMP2, NOP10, COA3,
NDUFB7, SMIM11, JPT1, RPL3, PSMB9, SLC35E3, EIF3I, C12orf57, PEBP1, PGAP2, SELENOW, UQCRC1, B2M, D2HGDH, S100A9, NDUFS8, GABARAPL1, GLO1, OSBPL8, SNRPE, TIMMDC1, APRT, LSM4, VASP, CAMP,
RALY, KCTD9, NAT9, DPYSL2, SLC2A1, RAB33B, ATP6V0E1, MRPS18C, CENPQ, MYCT1, NDUFA8, AGA, EGR1, SMIM7, FUBP3, CYB561D2, ATP5F1D, TSPAN13, NDUFA7, SPNS3, JOSD1, PTPRCAP, ANXA4, RNF7, S100A8,
F2R, NECAP1, ACSF2, PKD2, RNASE6, GLTP, ATP5PO, LAPTM4A, HINT1, RPL18, TMEM230, RPS28, SIGIRR, UBALD2, NSMCE1, ABI2, LST1, MORN4, BANF1, CCR2, VAMP7, HINT2, POLR2I, IER3, DUSP5,
IGLC2, GP5, LPAR6, OTUD1, TFEC, RPL19, TAX1BP3, DCTN3, MBD6, RPL41, IDNK, FAM3C, SEC61G, SELENOP, MIEF2, HMGA2, DUSP1, GDPD3, ANKRD50, COMMD8, PTGER4, MRPL24, FXYD5, PRPF19, DHRS3,
IAH1, BRK1, RPL28, HCST, COX7A2L, SELENOK, FFAR2, ADGRL4, EDC3, EEIG2, BOLA2, TMEM176B, PHPT1, CDCA5, NDUFA13, PARK7, CRLF2, MRPL33, FUCA1, MRPL41, LPCAT2, CXCR4, TET2, YPEL5, MED30,
TRMT2B, NDUFA6, MRPS30

Experiment: TET2 KO MOUSE GSE27816 CREEDSID GENE 457 UP
